Organism: Homo sapiens
Source: Harmonizome dataset Tahoe Therapeutics Tahoe 100M Perturbation Atlas
Set type: drug perturbation
Association: gene-drug perturbation associations by differential expression of gene following drug perturbation
Measurement: gene expression by RNA-seq

Increased expression (100):
FNDC3B, TRIO, MYO6, GPRC5A, RBM39, EZR, PTK2, CCNL1, DLG1, JMJD1C, NRIP1, MACF1, RUNX1, ZFAND3, FAM3C, OGA, MAP4K4, SMAD3, SPAG9, ARHGEF28, ECT2, FUT8, NAV2, NF1, HSP90AB1,
EPS8, HIF1A, NAMPT, AKT3, KDM6A, UBR5, CTNND1, DIAPH3, AFDN, EMP1, FGD4, ASAP1, CTNNA1, UBE2H, ARHGAP26, TBL1XR1, DST, PICALM, ITCH, ANLN, LAMB3, FXR1, MAML2, USP9X, PHLDB2,
PARD3, ITGB1, PPP6R3, SAMD4A, BIRC6, RASA2, CANX, RSRC1, ATP13A3, PCBP2, OSBPL3, HSPA5, XPO1, NPEPPS, AHNAK, RICTOR, KPNA4, EEF1A1, SMURF2, MBNL2, UGCG, TRA2A, ABTB2, SIPA1L1, SENP6,
ZMYM2, MBNL1, EIF4A2, WAC, UBE2E2, IGF2BP2, NIPBL, GOLGA4, NCKAP1, GPHN, GSK3B, PLEKHA5, ARHGAP29, BIRC3, TNFRSF21, TMCC1, UBA6, CLIP4, EHF, EIF4G2, ATP11B, MYOF, CLTC, SLTM, ZNF292

Decreased expression (100):
GAPDH TMSB10 RPL35A PTMA MT2A RPS19 KRT19 TPT1 RPS6 RPL23 FTL RPS8 IFI27 RPS13 RPS29 RPLP1 HMGA1 B2M RPL19 HLA-B RPS3 NDRG1 RPL12 RPL8 IFITM1
ACTG1 RPL31 IFITM3 G0S2 RPL34 RPS21 RPS14 RPL37A RPS27 HLA-A RPLP2 WFDC2 RPL32 S100A9 RPL28 RPL36 S100A6 EGR1 RACK1 RPS27A LOC102724023 RPS23 RPS25 RPL5 RPS11
SOX4 FTH1 PPDPF RPL35 POTEF LY6E RPS15 RPL11 RPS5 TPI1 LOC112694756 RPL38 S100A10 S100A11 RPL36A UBA52 HSP90AA1 ENO1 RPL18 CLDN4 RPL9 MT1X RPL37 C3 MUC4
EEF1D RPL36AL RPS10 EIF1 RPL27 RPL13A F3 UQCRB IFI6 RPL15 RPS16 COXFA4L3 IFIT3 SERPINB1 SQSTM1 RPL10A ISG15 PSMA7 TXNIP RPL7A RPS28 ENO2 YWHAB PKM INTS6

Gene list: Entecavir (monohydrate)_Panc 03.27
Entecavir (monohydrate) perturbation in Panc 03.27 cell line (Tahoe Therapeutics)
